# LJP006 SKBR3 3H-THZ-2-98-01-10

Organism: Homo sapiens
Source: Enrichr library LINCS L1000 Chem Pert
Set type: genes differentially expressed after treatment with a drug or compound
Resource: https://clue.io/

Up-regulated or higher (34):
PGK1, GREM1, ASPH, F3, AREG, THBS2, TFAP2B, XIST, CD27, LTF, HSP90B1, CERS6, PSPH, APOD, TMEM158, CIAO3, MMP1, LYN, BTBD3, CCND1, CHI3L1, PLAT, KRT19, EFS, RGCC,
SKAP2, CELF2, VEGFA, VAPB, SERPINE2, TSPAN4, CXCL13, HNRNPD, BHLHE40

Down-regulated or lower (28):
- ANXA2 (annexin A2)
- ARG2 (arginase 2)
- CADM1 (cell adhesion molecule 1)
- CARHSP1 (calcium regulated heat stable protein 1)
- CASP10 (caspase 10)
- CAST (calpastatin)
- CD9 (CD9 molecule)
- CD93 (CD93 molecule)
- CSGALNACT1 (chondroitin sulfate N-acetylgalactosaminyltransferase 1)
- DDX3Y (DEAD-box helicase 3 Y-linked)
- DENND2D (DENN domain containing 2D)
- F2RL1 (F2R like trypsin receptor 1)
- FABP5 (fatty acid binding protein 5)
- FN1 (fibronectin 1)
- GARRE1 (granule associated Rac and RHOG effector 1)
- GNAI1 (G protein subunit alpha i1)
- HSPA2 (heat shock protein family A (Hsp70) member 2)
- KDM5D (lysine demethylase 5D)
- LGALS3 (galectin 3)
- LPAR6 (lysophosphatidic acid receptor 6)
- MSX1 (msh homeobox 1)
- NEB (nebulin)
- RPS4Y1 (ribosomal protein S4 Y-linked 1)
- S100A10 (S100 calcium binding protein A10)
- SGK1 (serum/glucocorticoid regulated kinase 1)
- SPARCL1 (SPARC like 1)
- SPP1 (secreted phosphoprotein 1)
- VTCN1 (V-set domain containing T cell activation inhibitor 1)
